Organism: Homo sapiens
Source: Enrichr library Sciplex Drug Perturbation Signatures 2025
Set type: genes differentially expressed after treatment with a drug or compound
Resource: https://jaspar.elixir.no/

Up-regulated or higher (499):
AAGAB, ABCC5, ABHD12, ABHD17C, ACTR2, ADAMTS19, ADGRG6, AFG2A, AGO4, AGTPBP1, ANAPC5, ANK3, ANKRD17, ANKRD28, APOD, APP, ARF4, ARFGEF1, ARFGEF3, ARHGAP24, ARHGAP5, ARID2, ASCC1, ASH1L, ATMIN,
ATOSA, ATP2A3, ATP5F1E, ATP6AP2, ATP8B2, ATRNL1, ATXN1, ATXN2, ATXN7L1, B4GALT1, BAG3, BAIAP2, BASP1, BAZ2A, BBS9, BCAS1, BCAS2, BCAS3, BCL2L1, BICDL1, BIRC6, BLVRB, BMPR1B, BRD2, CABLES1,
CACNG4, CADM1, CALCR, CAMKMT, CAND1, CCSER2, CD59, CD63, CD9, CDC123, CDK8, CDR2, CDV3, CELF1, CEMIP2, CEP350, CERT1, CHD1L, CHD4, CHORDC1, CHST12, CLIC4, CLIP1, CLTB, CMBL,
COG7, COP1, COPE, COX6A1, CRK, CRY2, CSRP1, CSTPP1, CTDSPL2, CTNNA1, CTNNA3, CTNND1, CTNND2, CTR9, CTSA, CTSB, CUL4B, CUX1, CYBA, CYRIB, DBI, DCAF5, DCBLD2, DCDC2, DDAH1,
DDI2, DDX27, DENND4C, DHCR7, DHRS7B, DIAPH2, DLG5, DLGAP3, DNAJB6, DNMBP, DOCK7, DOP1B, DPYD, DSPP, DST, DSTN, DTNB, DUSP16, EEF2, EEIG1, EEIG2, EFCAB14, EID1, EIF2AK1, EIF2AK3,
EIF3I, EIF4E3, EIF4G3, ELAPOR1, ELK4, ELOVL1, ELP2, EML4, EMP2, ENOX2, EP300, EPHA6, EPS15, ERBB4, ERC2, ERLEC1, ESR1, ETF1, ETV6, EXOC3, EXOC6B, EYA3, FAM107B, FAM120A, FAM217B,
FAM222B, FAR1, FBP1, FBXO21, FDFT1, FGFR1, FLNB, FOXK2, FREM2, FXYD3, FZR1, GAB2, GAN, GATA3, GCLC, GLCCI1, GLRA3, GMDS, GNAS, GNGT1, GNPTAB, GOLGA3, GOLM2, GPC6, GPRC5A,
GPRC5C, GREB1L, GRHL2, GRIK5, GSK3B, H2BC5, H2BC8, HEATR6, HERC1, HERC4, HIF1A, HIP1, HNRNPR, HSPA9, HSPH1, IDH2, IDI1, IGFBP5, IRF3, ITGB5, ITPKC, ITPRID2, JAK1, JUP, KCMF1,
KCTD20, KDM2A, KDM3A, KDM5A, KDM5B, KIF13A, KIF13B, KRCC1, KRT19, KRT8, LAMTOR4, LARP4, LARP4B, LDLR, LIMK2, LITAF, LMBR1, LMNA, LOC102724023, LRBA, LRP10, LRP1B, LRP5, LRSAM1, LY6E,
MACF1, MACROD2, MAML3, MAN2C1, MAP3K1, MAP3K8, MAP4K3, MAP7, MARK2, MAZ, MBOAT1, MDGA2, MDM2, MED13, MEF2D, MGAT4A, MIDEAS, MKLN1, MLXIP, MORF4L2, MPP2, MPRIP, MRPL19, MRS2, MTPN,
MYB, MYH14, MYH9, MYO10, MYO1E, N4BP1, NAA25, NAA50, NBPF1, NBPF15, NCAM2, NDUFA10, NDUFB11, NEDD4L, NEDD9, NEMF, NFAT5, NFE2L2, NFIB, NOS1AP, NR3C1, NR4A1, NRF1, NRG3, NRIP1,
NUP160, OGDH, OPHN1, OPN3, ORAI1, OS9, OSGIN2, PACS1, PATJ, PAWR, PCDHB16, PCYT1A, PDCD4, PDE8A, PDPR, PDXK, PDZRN3, PHACTR2, PHF21A, PHIP, PHKB, PIGU, PIP5K1A, PKIB, PLD3,
PMEPA1, POFUT1, POLR2A, POU2F1, PPIG, PPM1D, PPP1CA, PPP1R13B, PPP1R15B, PPP2R5A, PPP6R2, PREX1, PRICKLE2, PRKN, PRMT1, PRPF40A, PSMD6, PSME4, PTK2, PTPRK, PUF60, PUM2, R3HDM1, RAB10, RAB11FIP1,
RAB14, RAB20, RAB22A, RABEP1, RABGAP1L, RAD23B, RAP2C, RASSF8, RBM4, RBPJ, RBPMS, RCAN2, RDX, REST, REV3L, RGS6, RHOA, RHPN2, RMND1, RNASE12, RNF10, RNF19A, ROCK2, RPL10A, RPL12,
RPL15, RPL19, RPL23A, RPL29, RPL3, RPL30, RPL7A, RPLP2, RPRD2, RPS12, RPS13, RPS16, RPS17, RPS18, RPS2, RPS24, RPS29, RPS4X, RPS5, RPS6, RPS9, RREB1, RSL1D1, RSL24D1, RTN3,
RTN4, RWDD1, S100A10, S100A11, SAE1, SASH1, SBF2, SCD, SCMH1, SDC4, SDCCAG8, SEC16A, SECISBP2L, SELENOI, SEMA3C, SERINC5, SET, SETD1B, SGPP1, SH3BGRL, SH3BP5, SLC12A2, SLC24A3, SLC25A21, SLC26A2,
SLC30A5, SLC39A10, SLC39A6, SMIM14, SMYD3, SNX29, SPIDR, SPIRE1, SPSB1, SPTSSB, SQLE, SRPK2, SSBP2, ST14, ST3GAL2, ST6GALNAC2, STAU1, STC2, STIM1, STK38, STT3B, SUCO, SUPT6H, SYT7, SYTL2,
TAOK1, TBC1D5, TBC1D9B, TBL1XR1, TCF7L1, TEAD3, TFF1, THOC7, TJP1, TLK1, TM9SF3, TM9SF4, TMBIM6, TMED10, TMEM131, TMEM135, TMEM164, TMEM168, TMEM184A, TMEM263, TNRC18, TOB1, TOM1L1, TOP6BL, TOX4,
TPM1, TPM4, TRA2B, TRAFD1, TRAM2, TRIB3, TRIM37, TRPS1, TRUB2, TTC3, TTC6, TUFT1, TULP3, UBA6, UBE3D, UBR5, UBTF, UBXN2A, ULK2, USP4, USP48, USP9X, UTRN, VASP, VAV3,
VCL, VEZT, VMP1, VPS13B, VPS45, VRK1, VWA8, WNK1, WWP1, WWTR1, XBP1, XIAP, YIPF5, YWHAZ, ZCCHC7, ZDHHC14, ZFAND3, ZFHX3, ZNF217, ZNF248, ZNF516, ZNF91, ZRANB1, ZSWIM6

Down-regulated or lower (498):
STARD13, NAALADL2, HSPB1, PRKRIP1, FRAS1, DHTKD1, STRN3, SHISA9, SIPA1L2, UBR2, SNRPB, NSMCE2, NRP1, FBXL5, RUNX1, TBCD, RUFY1, LRRC59, H1-10, BAZ1B, TMTC2, EVL, RFX3, ASCC3, CSDE1,
INPP4B, DPY19L4, VAV2, KYNU, TK1, YWHAB, PIEZO1, ERO1A, PPM1G, ASAP1, USP22, GPHRA, NCOA2, DHDDS, CPSF1, ABCA5, KAZN, PMP22, MCM3AP, SCFD1, WDPCP, PTPN11, ANKRD11, NOTCH3, ZC3H3,
SEPTIN9, BMP7, MGMT, SLC6A4, GAREM1, CHD8, PPP2R5E, MZT2A, HSP90AB1, CORO1B, POLA2, PIP4K2A, STXBP5, SUCLG2, TUBB, MTOR, KMT2E, DHX36, SIPA1L3, TRIO, NDUFS4, TICRR, PPP6R3, SMURF2, GART,
STX8, NVL, DDX5, BRD4, SCLT1, ZNFX1, PYGB, ABR, SRRM2, SDK1, ORC5, PPP2R5C, RNF121, NHSL1, STAT2, RPLP1, USP34, FRMD5, JARID2, OGA, IQGAP1, PODXL, NPC1, DLG1, EIF4B,
HOOK2, AUTS2, PRPF3, ADNP, BCL7C, CAMK1D, GABPB2, COMMD10, MAGI3, RAD51B, TCERG1, RPN2, PNPT1, DENND1A, NRCAM, EXOC6, ZNF431, ARHGAP29, HPRT1, POTEF, BTBD7, CENPF, ACTG1, PSME1, ACACA,
GATAD2A, GLG1, DNAJA3, KIF5B, DCAF7, ATP11C, SIDT1, ATP9A, TPD52, DPEP2, MGA, NUP107, SCAMP3, COA1, GULP1, SFPQ, TMSB4X, TRIM28, PCGF6, TRIM14, TUG1, ZMYND8, PRKDC, MUC1, IFI27,
BCL2, BOD1L1, PTPRS, ROBO1, HNRNPC, BST2, CLINT1, SPTBN1, DCLK1, SLC43A2, GFRA1, CENPK, MTDH, KIF14, DARS1, PARD6B, ZNF106, NUP210L, MALRD1, MICALL2, RPS8, RHOBTB3, CPSF6, RHOC, TANC2,
RCOR1, PCNX2, LPCAT1, SCFD2, ASPM, PCLAF, HEATR1, NSD3, CPSF2, AK1, KMT2C, UPF2, MAST4, ADARB1, SLC38A1, RPL32, NIPSNAP1, SF3B2, ABI2, RPL38, ZFC3H1, STK39, SP3, GALNT3, SH3RF1,
MRPL41, TECPR2, UVRAG, TAF1, UBC, TIAM1, UBE2K, GLI3, TOP2A, H3-3B, GRN, USP14, ARSG, KIF20B, JMJD1C, LRPPRC, STAT1, SLC35E1, SP100, GPALPP1, CCNI, KNL1, NRBP1, ATAD2, AKAP9,
E2F3, ATG10, PCGF3, RPL37A, FKBP3, TMEM178B, FAF1, BCLAF1, PLXNA4, SLC3A2, PRKCSH, ARHGAP1, KRT18, PTPRA, NDUFAF6, WDR26, FOXP1, GTF2IRD1, C2CD5, LGALS3BP, UNK, HSPA8, PRRC2B, CDK17, MAGT1,
ZNF652, KCNMA1, MTHFD1L, OSBPL1A, SND1, PHLPP1, RPS21, CMTM4, CHLSN, TMEM64, CLTA, SGCG, THSD4, HSP90AA1, CDT1, ANP32A, RPS6KA5, CMIP, FTO, GOLGB1, NFATC2IP, IFITM3, ABHD3, TRPM7, SMIM44,
RNASE1, LGALS12, TMOD3, ECE1, MB21D2, SQSTM1, NR2F2, SAPCD2, PITPNC1, TRAPPC13, MARK3, DIDO1, CPA6, SON, ENO1, PROSER2, USP32, TCF12, TLK2, CC2D1A, TAPBP, SOX4, MTHFD1, DIAPH1, AMBRA1,
FBXW7, SMARCC1, PUS7, FBXO16, MBTD1, TGFB2, EXOC4, PARP14, DLGAP5, ERP29, PKM, OAS3, AGAP1, EXT1, UBE2Z, RALA, DENR, PARP9, ADAR, SKA2, SLC7A2, PANK3, CNOT4, RIGI, PEAK1,
CTSD, ANKS3, MAP4K5, NDUFS1, FANCI, TET2, INTS6, SLX4IP, NUP98, RNGTT, PCDH7, TPM3, TUBA1B, NONO, TCF7L2, DNAJB14, TASOR2, DDX56, GTF3C1, KPNA2, SAP130, KMT5B, ARIH1, RPN1, PLK2,
CALM1, FBXO42, GPR137C, SYNE2, CDK16, NOP56, EIF2AK2, STAT3, ECPAS, LDLRAD4, RSBN1L, GSE1, LEO1, WAPL, CUL3, SLC38A10, MYO1D, MON2, MOB1A, FOXO3, HECW2, AP2S1, ANKS1B, MLPH, XRCC6,
EPHA4, ENAH, SEC31A, NOP58, KCTD3, MKI67, PBX3, PSMA7, DSCAM, ADIPOR2, TSC22D1, AAK1, SERBP1, STMN1, MYOF, PPM1E, TRIP11, SYNCRIP, GRB2, ADAM17, PLEKHA6, MROH1, FAU, RANGAP1, GAPDH,
NPM1, PCED1B, BRCA1, DTNA, H2AX, RTN4RL1, BLTP1, BTBD1, IGF1R, SCARB2, RNF213, SLC25A43, MAP3K20, VTI1A, UBE2I, CHD6, HDGFL3, NOL11, HNRNPH3, BPTF, THOC2, ICA1, DIAPH3, VPS35, MREG,
RAPH1, SLC44A2, EIF2S2, SLC25A24, RPS11, GLYR1, SMURF1, DBNDD1, LAPTM4A, B2M, TRPC1, LTBP1, MAP2K1, NCOR1, ODF2, NLN, ISG15, FANCA, NF1, NACC2, SIPA1L1, CAPZB, SERPINA3, BRIP1, IQCB1,
CBR4, KCNK6, MTA3, CEP83, CANX, UBA1, KHDRBS1, CHCHD3, HELZ2, NUP210, RPS19, GPSM2, CAPNS1, CYB561, DYNC2I1, RAB11A, PFN1, GATAD2B, OSBPL10, IFI6, ILF3, STAT6, BAZ1A, KDM4C, TSTD1,
SNW1, TIMELESS, LLGL2, SLC12A9, IVD, CCSER1, ZDHHC20, OLA1, APBB2, PLCB1, MED15, COX8A, ABCF1, DEPDC1B, PA2G4, XPO6, TPR, NOLC1, HECTD4, APPBP2, GPATCH8, DNASE1L1, CENPE

Gene set: MCF7 CERDULATINIB 100NM 24H
